Organism: Homo sapiens
Source: Enrichr library LINCS L1000 Chem Pert
Set type: genes differentially expressed after treatment with a drug or compound
Resource: https://clue.io/

Up-regulated or higher (48):
FZD2, CBLL1, CD81, LMF2, EP300, MTMR7, CLN3, BNC2, FAM184A, DRD1, DHRS2, FBXO24, MBNL2, IL17RC, GNG5, ETF1, DUSP7, ASCL1, ANKRD12, CYTH1, ZWILCH, IDH2, ANAPC5, AMZ2, TANK,
ATG9A, DSN1, NPHP4, GLRX, AKR7A2, FRZB, CLCNKB, MTF2, CREB3L1, SHTN1, CRB1, FAH, FOXM1, AMT, KNG1, GPR135, LIG3, TAF7L, TMEM258, FERMT2, EMX1, COCH, WASHC3

Down-regulated or lower (78):
ABAT, ABCA2, ABCA5, ABCA6, ACSBG1, ACTG1, ADAM23, AFF1, AKR1B1, ALG12, ALX3, AMACR, AMIGO2, ANK2, APEX1, ARHGAP19, ARHGAP25, ARMC9, ATP2B1, ATP2C1, ATXN2L, AURKA, BAHCC1, BBIP1, BCL2L10,
BCR, BHLHE40, BLVRB, C10orf95, CA4, CACNB1, CARMIL1, CCP110, CCPG1, CDC40, CEACAM5, CEP131, CEP290, CEP83, CLN8, CYLD, DICER1, DKK3, DOC2B, EIF2B3, FAM149B1, FAM153A, FAM50A, FDFT1, FZD1,
GNA15, GPATCH1, GPD2, GTF3C2, HDAC6, HLA-DMA, HLA-DRA, HNRNPAB, HNRNPL, HTR5A, IL27RA, IPO9, KIF5C, LINC01565, MFNG, MVB12B, NALF1, NALF2, NPRL3, PLEKHH3, PRDM16, PRPF18, PSMD9, RAC2, RFC5,
RPP38, SH3BP5, SMNDC1

Gene list: CPC014 HCC515 6H-axon1408-10.0
